# BRD-U07653185

Organism: Homo sapiens
Source: Harmonizome dataset LINCS L1000 CMAP Chemical Perturbation Consensus Signatures
Set type: small molecule perturbation
Association: gene-small molecule associations by differential expression of gene following small molecule perturbation
Measurement: gene expression by L1000 assay

Increased expression (79):
RPS4Y1, KDM5D, EIF1AY, DDX3Y, PRKY, COPS7A, UTY, USP9Y, SPAG4, TTTY15, ABHD6, SLC37A4, MAEA, DYNC2H1, CSNK1A1, SPOCK2, PTPRC, FMO4, MLF2, VCAM1, CBX5, MAMLD1, DNM1L, ADCY2, ZFY,
ZNF248, TBC1D16, SLCO2B1, SMC6, NLGN4Y, KCNB1, SLC1A3, FAM30A, ID4, FRZB, CALCB, ASTN2, RCL1, CD72, KMO, ASPA, IL10RA, PER3, MRFAP1L1, CD177, NSF, SSX2IP, SKP2, TARP, TSLIG3A,
PDE4DIP, BAHCC1, SV2C, DNASE1L3, SHMT2, C1QB, CCNB1, CNNM2, NELFA, ZG16, ATP5MC1, COBLL1, ERCC1, DPAGT1, NFRKB, CCL18, ACSL6, CXCL12, CRYBA2, TMEM186, RAB8A, PEX5, F8, PNPO, SIRAL2,
DCX, RIOK2, RBM14, SUSD6

Decreased expression (92):
XIC, SMC1A, RPS5, EIF1AX, LRRC8E, ACAA1, PUDP, TSHR, RPS8, KDM6A, IARS2, CACNA1H, SCGB2A1, CD101, TFF1, KDM5C, MED14, BSPRY, HAL, FSHR, TKTL1, ADGRE1, F2R, PIGB, CENPBD2P,
ZNF710, POLR1D, SLC25A6, PAK1, RPS11, RPL13A, TESC, SKIL, SCNN1G, RACK1, SLC35D2, CTPS2, ASB9, FAM120C, EPCAM, NOX3, DRICH1, INHA, RPL8, TMC7, NOD2, BTG4, E2F2, RPS9, ZRSR2,
ARSD, RPL24, NQO1, PRPF4, ARAP3, ESR1, RPGRIP1, PSORS1C1, INVS, RAD23B, FBP1, EPS8, ERICH1, RPL35, SSX7, GPR173, SHTN1, HYAL4, C5AR2, FKBP15, ARHGAP26, ZNF516, CCT8L2, RPL12, RANBP17,
HCRT, EML2, H2BC15, ZFX, RPL13, TRIM31, RPL18, CLDN4, TG, RAB35, TUBA1A, MAFK, CDX4, TEX28, ITGA2, PKP3, P4HTM
